# MAPKAPK2 knockdown 96h HEPG2

Organism: Homo sapiens
Source: Enrichr library L1000 Kinase and GPCR Perturbations
Set type: genes differentially expressed after knockdown, knockout, mutation or overexpression of the named gene
Resource: https://clue.io/

Up-regulated or higher (300):
PXN, OTUD4, NEUROG3, NCBP1, NPHP4, KLF17P1, ANKFY1, TEX11, ZNF224, TAOK2, NCOR1, BMP6, LLPH, DNAH9, CEP250, TMLHE, GPR32, SYT12, GNPTAB, HRH4, AQR, HUNK, RBPJL, NFKB2, PDE3A,
MTAP, FKRP, LOC100130741, MTFR1, NOL10, NPAS3, DENND1A, PHF14, TRIM10, GRM5, CHRNA10, AP4E1, CTAG2, LOC729164, KRT8, SNX13, KLHL36, APAF1, IGF2BP2, EYA3, LOC100507164, LOC79999, KHDC4, MTOR, PLD1,
CLEC4M, RANBP3, AVP, MORC3, LOC100129648, TCP11L1, LOC92249, ROBO4, CCNJL, STRN4, GNB5, MR1, GPATCH4, EGF, NPY2R, PTPN14, FOXC2, TBC1D22B, HOXA6, VPS13B, CYLD, NTN3, SRC, MAP3K19, PHKA2,
MED25, LINC02249, SLC7A10, KIR3DX1, PIGL, BTRC, ZNF208, BRD7P3, CRLF2, KLHL18, PCDHGA11, IQSEC3, GDF11, PCDHA5, KIAA0319, GLP2R, EGFR, CDC14A, AAK1, ABCB9, TMEM209, FRYL, MOCS3, LOC646934, KCNV1,
CCDC33, ZNF141, VSX1, TNIP3, ZNF235, ZNF45, MTNR1B, ZNF574, WNT8B, RARS2, GPATCH2L, ARID1A, DTNB, DOK3, STYK1, ZNF562, SETD2, ATXN3, CARD9, RIMS2, ZNF132, CRHR1, GOLGB1, ZSCAN2, MAL,
THOC5, LINC00474, ZFR2, ZNF384, FLJ20712, GDF2, PMM2, CALCR, PCNX1, GTPBP10, ZNF225, MAGEB3, IL23A, HOXD9, GCGR, MPIG6B, PDX1, NPAT, CCNH, GRIP1, AFF1, TBXT, DOCK5, RAB2A, DRICH1,
CDH9, UNC5C, BMP3, MED14, C13ORF41, CAPN11, FGF8, ADAM20, NMT1, SLC18A2, ZNF205, CREBBP, TRPC5, ATF7, PPP1R10, ST3GAL2, ST8SIA3, BBS9, NPC1, JPH2, SPATA31C2, SENP6, MTMR3, GABRR1, LCOR,
DENND5B, PDGFB, IKZF4, POFUT2, TAP2, AP3B1, GTPBP1, TRGV5, MEAK7, DUSP11, LY9, SMARCD1, VCPIP1, ZDHHC17, SCAND2P, ADGRV1, CERNA1, NYX, RAD51B, TUBB1, NRG1, SEMA3D, SMAD3, OPRD1, CPLX2,
YTHDC2, ATRX, CCDC82, ADAMTS6, DPF1, DIAPH2-AS1, ARHGAP11A, MMP26, WDR25, HS3ST3B1, BAZ2A, MGAT5, MC3R, TMSB4Y, LRRC41, IKBKB, HDLBP, APOBEC3G, TRPV5, PRO2964, GID4, PGGT1B, B9D2, NIT1, TIMM50,
NCOA2, GDAP2, OR2J2, PRKAG2, RSF1, REL, DENND4A, PRO2012, IVD, TRIB1, FEZF2, EDRF1, PRAF2, VPS50, RBM26, ERAP1, RAB9BP1, FBXO38, NUP160, ATG2B, YY2, KPNA1, SCRN3, KCNH4, SLC35A1,
DEDD, CABP2, CDKL5, ASH1L, IL25, POP1, IFNA5, CD58, NUP188, FGF12, RANBP2, PLOD3, IL1A, SP2, HCN4, GCM2, ZNF695, PVT1, H2AC15, ZNF81, NCOR2, VPS41, BTBD7, LPCAT3, RUNX2,
NR2C1, HEXA-AS1, ABO, CNNM2, EPB41, S100A5, AKAP9, PCDHA2, ELL2, RFX3, RRAGB, EXTL1, SP100, ATP6V1C1, SLC2A4, IFNW1, TLX1, LPAL2, SLC12A6, PCYT1B, FKBP4, LAMA1, PDS5A, H2BC13, SAA3P

Down-regulated or lower (300):
ABT1, ACADVL, ACBD3, ACTL7B, ADAMTS13, AGPAT3, AIF1, AKAP3, AMOT, ANAPC10, ANKRD34C, ANKS1B, ANP32CP, APEX1, ART3, ASIC4, ATG10, ATP4A, ATP5F1C, ATP5MG, AVPR2, BEAN1, BET1L, BICDL1, BLVRA,
BOLA1, BRF1, BUB1, C16orf95, CA14, CABIN1, CACFD1, CACNG4, CAPN10, CASZ1, CBX8, CCDC87, CCHCR1, CCT5, CDH22, CENPS, CEP85, CHAT, CHRD, CIAO2B, CLUL1, COASY, CORT, COX10, CPED1,
CROCCP3, DCAF15, DENND2A, DENND4B, DLAT, DLX4, DMAC2L, DNAJB12, DNAL4, DNPEP, DOLPP1, DPF3, DXO, DYNC2LI1, E2F1, EEF1A1, EIF2D, EIF5, ERC2-IT1, ERI2, FAM149B1, FAM215A, FANCA, FASTK, FBXL8,
FGF18, FH, FHIP2B, FKBPL, FOXE3, FOXRED2, FRK, FRS3, GABRA6, GDF15, GEMIN2, GEMIN6, GPR137, GPRIN2, GRB7, GRK2, GRK6, GSTCD, GTF2A2, GTSE1, HGH1, HMGB3P1, HNF1A, IDI2-AS1, IGF2R,
IL10, IL19, IL32, IL5, IPO13, IQCK, KAT8, KCNN1, KCTD3, KDM4D, KIF1C, KLHL23, KLHL25, KLHL27, KLK13, KRT3, KRT36, KRT75, KRT84, LARGE1, LARP7, LBX1, LMTK2, LOC100287590, LOC100507284,
LOC155060, LOC400084, LRRC20, LRRC40, LRRC75B, LYRM9, LYZL6, LZTS3, MAD2L1, MAFK, MAPKAPK2, MATCAP2, MCF2L, MCM3AP-AS1, MDH2, METTL13, METTL5, MKRN2, MLL4, MMP20, MRPS14, MTA2, MTCL2, MTERF4, MVK,
MYBPC3, MYOM2, NAGLU, NBEAL2, NDST4, NDUFA5, NDUFA8, NDUFAF3, NDUFB3, NELFA, NRBP1, NRTN, NSL1, NUP54, NUP93, OSM, PACS2, PAIP1, PAX7, PAX8, PAX9, PCNA, PFDN6, PGC, PGK2,
PGM5, PGS1, PIDD1, PIWIL2, PKMYT1, PLEKHM1, PLEKHM2, PLK4, PLS1, POLB, POM121L9P, POPDC2, PPARA, PPP1R2, PREX2, PRRC2A, PSG2, PSME1, PSPN, RAB40AL, RABL6, RASGRP2, RBM34, REM1, RHBDD3,
RNF208, RPL13A, RPL23A, RPL27, RPL3, RPL30, RPL32, RPL3L, RPL41, RPL7A, RPL9, RPLP0, RPLP1, RPS10, RPS12, RPS13, RPS15, RPS15A, RPS18, RPS24, RPS27, RPS29, RPS3A, RPS4X, RPSA,
RREB1, RRP1B, SAMD4A, SBSPON, SCAMP2, SCIN, SCNN1G, SDHB, SGCA, SGK2, SHH, SIRT5, SIRT6, SLC16A8, SLC19A1, SLC25A11, SLC25A4, SLC28A2, SLC45A2, SMG6, SMG7, SNAPC3, SNRNP27, SNRPC, SOCS7,
SPAG7, SPATA6, SPEG, SRCAP, SSNA1, STOML1, SURF1, TAAR3P, TAFAZZIN, TARBP2, TAS2R7, TBX10, TFDP1, THEM6, TIMELESS, TIMM17A, TMCO1, TMEM94, TOLLIP, TOM1L2, TPSG1, TPT1, TRAIP, TRIM3, TRPM3,
TTC21B, TTLL3, UBE2D4, ULK2, UQCC1, VAMP5, VPS53, VRK1, WAS, WDR55, WNT7A, XPNPEP3, YBX2, ZCWPW1, ZDHHC24, ZFP2, ZFP30, ZFP37, ZIC4, ZNF135, ZNF205-AS1, ZNF236, ZNF460, ZNF467, ZPR1
